Organism: Homo sapiens
Source: Enrichr library LINCS L1000 Chem Pert
Set type: genes differentially expressed after treatment with a drug or compound
Resource: https://clue.io/

Up-regulated or higher (159):
ABCA4 ABCC5 ACAA2 ACAP1 ACOX3 ACTG1 ACVRL1 ADH1B ADIPOR2 ADM AHR AK2 AKR1B1 AKR1C2 ALG12 ALOX5AP AMACR AMDHD2 APBB2 APEH APOE AQP1 AQP7 ARHGAP19 ARHGAP22
ARHGAP33 ARHGAP35 ARHGAP4 ARHGEF17 ARHGEF3 ASAP3 ASIC2 ASMTL ASPH ATF2 ATOH1 ATP1A1 ATP2B1 ATP2C1 ATXN10 ATXN2L ATXN3 ATXN7L1 AURKA BDH2 BHLHE40 BIRC2 BLCAP BLVRB BRD2
CAMK2B CCDC106 CCDC144A CCKBR CCND1 CCR9 CD47 CDC42EP4 CDH17 CEBPD CEP72 CEP76 CEP85 CGGBP1 CGREF1 CHMP1B CHRNA9 CLDN7 CLN5 CLN8 CNMD CNPY2 COL1A1 COL4A3 CPD
CRAT CTAGE11P DBH DICER1 DIPK2B DKK3 DLEC1 DMPK DNMT3L DOCK2 DUSP22 EDEM3 EFR3A EHD1 EI24 EIF1AX EN1 EN2 EPHA3 ERAP1 ESD EZH2 FAM149B1 FAM153A FDFT1
FERMT2 FOSL1 GADD45B GCAT GHR GREM1 GRN GSTM1 GTF2F1 GTF2H3 HACL2 HLF HMGA2 HNRNPAB HSD17B11 HTR5A ILK INPP5D ITGA2B JPT2 KCNJ12 KCNJ3 KIF2C LAMB4 LOX
LRRC14 MISP NOS3 NR0B2 NXT1 OR2S2 PHGDH PKP3 PLK1 PLS1 PMM2 PNMA2 PPARG RAC2 RAD50 RAD51C REEP5 RUSF1 RUVBL1 SIRT3 SOX4 STIMATE TALDO1 TANC2 TDRD3
TFAP2A TMEM59L TP53 TRAPPC10 UGT8 UTP14A VPS26C ZC3H7B ZNF287

Down-regulated or lower (284):
ADCK2 ASTN1 PTGDR CASKIN2 DCAKD C2CD2 ABHD2 ATP2B1 ADGRB3 COA1 CRK GAS7 CIAO3 FRAT2 ERG28 FERMT2 CLDN9 WNT7A CRISP3 SNCA ANKRD27 ADAM5 ACTR5 CLTC IKBKE
EPHA4 KCND3 ARHGDIB ATN1 IARS2 DAXX C6orf62 GPM6B ANKRD36BP2 BTF3P11 PKLR CD86 DNAJC6 EIF3H EID1 BCKDHB ANKRD12 ACO2 PTPN21 GABBR1 PIGB ANKHD1 BRD3OS CNTNAP1 TRAPPC6A
COX7A2 SATB1 H2AC6 TRIM13 ARHGEF10 ANKRD13C-DT CDC123 LAGE3 APAF1 GMIP KIFBP RPN1 CLEC5A GARNL3 APPBP2 GK CHRNA4 ARHGEF40 HPGDS ABCE1 CACNA1I GNAS CASP10 ANXA3 CYP2D6
GSTA1 FOLH1 IL1B C7 CDKL5 PAFAH1B1 AGGF1 ERG MTA1 ADGRE3 ATP6V0A1 LSR H2AC4 LINC00574 PSMG1 ASNS DUSP3 GFI1B EGFR AP4S1 HROB ALAD GPX7 CDH18 CNOT4
FRAT1 CES3 SACK1E ARIH2 ANKLE2 CR2 ERI2 HNRNPC CHIC2 APOOL CETP H2AZ2 EED ARMC8 RPA1 ACTB NENF GUCY1A2 GNAO1 ATP6AP2 CALM1 GRK3 EIF2B5 BTN3A1 DBN1
ARSB OXLD1 ALOX5 GRIA2 CDC14A DOK4 SERPINA6 ZNF10 FXYD3 PNMT TRAM2 TFDP1 HAMP ELF5 CENPA ACTA1 NPEPL1 GUCA2B AMH MTNR1B CHST3 ARAP3 DKC1 OXCT1 TOMM34
ASB1 BOP1 ARHGAP26 PAF1 CIC DEGS1 ATP2A3 PPIA AEBP1 EIF4G1 TGFBR2 H2BC5 ELOVL5 PHC1 CXCL1 COX5B CNIH1 REEP4 CCNK TIMM17B SOX11 ANXA5 GPR161 JMJD6 MICOS10P1
ATM GOLGA4 WASF3 GP9 CDC42EP3 GORASP2 GDF2 CD6 GPM6A CRYGB EVX1 CTRL CD84 LAMA3 AJAP1 TENT4A DYNC1H1 GATA3 DLX4 CHRNA5 CDC14B FGFR2 APP CD24 ADAM22
APRT BICC1 CRYGC GPATCH3 MYDGF KCNS3 ARL2 FUT2 ZNHIT3 COL5A1 PAFAH1B3 ZC2HC1C CNTLN BAD RPL39L IFNA14 PTPRC NRCAM ALOX12B KHDC4 AAK1 LHX1 ADGRF5 CACNG1 H2AC8
ALOX12 FAM30A PPFIBP2 ADCY1 RAB27A STAT5B FCAR GPR25 GTF2A1 LRRC41 RREB1 HPCA BCLAF1 FGF18 ENPP1 ASPN ITGB5 GPLD1 ANXA2 ADGRA2 CD47 ATRN DENND5A TOP2A PIP4K2B
COL4A6 FBXW4P1 ELMO1 ATP8B4 PPP1R13B CDC16 FUBP1 GNB3 NIBAN1 GABRA5 KIF14 ATP5MJ EIF4EBP1 ENOPH1 ANXA11 AMD1 GABRG2 ARFGEF2 ITCH AVEN FLJ11292 CHKA ARL1 NGRN GNPDA1
BCL6 CDKL3 AMBRA1 ACOT13 GRID2 ANKRD2 GMPR2 WSB2 ARTN

Set: CPC006 HCC515 24H-ingenol 3, 20-dibenzoate-10.0
